Silenced gene: MAP3K9
Species: Homo sapiens
Database: CM4AI KOLF21J CRISPRi Gene Perturbation Atlas, Harmonizome

Up-regulated genes (250):
ALDH3B1 SIGLEC9 ELOA2 COXFA4L3 GUCY1A1 TGM1 CAMP TTC36 FRMD3 FAM221B CEACAM8 AICDA HHIPL1 CALHM5 CREB1 OPN3 HPR SLC17A6 RNASE7 KIAA1210 DNAJC11 PLA2G2C PPIA PTPRM FGF16
RPL7 OR3A3 OR1L8 ZNF703 KCNJ5 GCSAM IRX5 PRSS27 DEPDC1 HEPHL1 GADL1 FAM153A SPP2 SCT SLC29A1 KRT17 HIRIP3 TMPRSS6 PLIN4 RAET1E ERAP2 PCDHGA7 ZNF726 DBNDD2 RPL15
OR10A6 IRAG2 WNT3A CPA3 TYROBP IFIT1B LDHAL6B ANGPTL3 TMPRSS13 DUOX2 GPX6 TESC WDR93 LRTM3 SGCA AHCYL1 ACIN1 CACNG1 CA5A SCRT1 CLEC18B GPR62 ARHGAP20 GPR65 TTC16
SLC25A34 SPATA31H1 GCNT1 PCDHGB1 COG1 SACK1C CLN6 ATG2A CLEC12A GH2 PRF1 DYTN P2RX2 THRAP3 PROZ MAPK8IP2 RPA4 RAB34 ASB9 KIAA1755 ZNF3 POFUT1 MS4A14 WNT16 CIMAP1C
HERC3 FAM76B NANOS3 ZP1 ITGAX OR14J1 DIPK2B OOSP3 TPBGL WFDC8 DRG1 BRICD5 KCNA5 FOXD1 ASIC4 CLRN2 BPIFB1 PKHD1L1 SLC7A13 MYEOV OR9A4 ERVV-2 GTF2A1L FAM237A LCN1
ACVRL1 AKAP6 ITGBL1 BLID RGS21 ASCL2 GLI1 DCAF4L2 SLITRK6 CFAP47 NCKAP1L STRIT1 DHX40 PAX6 RORC LIN7B JCHAIN COPS3 NDUFC2 OSGIN1 HP CEACAM20 GCN1 ADCY4 ZAR1L
NAA38 NUDT4B EFCAB14 DMTN FMOD RTF1 ARMCX4 RCN2 MPST C8G SCG2 FITM1 GPD1 SLC4A2 NT5C1B KRT80 FAM3A TUBAL3 CELA3B CORO6 PRR35 COX10 OVGP1 LCN15 PLA2G4D
ANXA10 CD28 SPIDR CERKL RASSF10 CCDC9B KDM5B C9orf152 SCNN1B SERPINA11 H2BK1 SPDYE4 ANKRD55 SLC24A4 PTH2 TCF21 POU2AF1 ARMS2 GABRA6 RFXANK EIF2AK1 ITFG1 KISS1 PLB1 CUL3
TIGIT ATP1A3 OR52K2 APRT CD151 HSPA14 TBXT FOXI2 H4C3 RADX C22orf31 TCEAL5 DQX1 SLC6A4 H2AX RBBP8NL SGO2 RACK1 MYF6 GSTT2 SDR16C5 TNFSF15 RGPD4 MTSS2 RNF112
TBX1 CHEK2 ZNF586 RIPK3 MPIG6B CARD18 TBC1D3I PAX3 AKAP8 MPP4 FAM199X ZNF507 CDSN MPC2 KHDRBS3 CH25H LOC102724877 POF1B EDN2 HSD11B1 MYH6 DBX2 CIMIP2C NDUFV2 SAMD7
